Organism: Homo sapiens
Source: Harmonizome dataset NIBR DRUG-seq U2OS MoA Box Gene Expression Profiles
Set type: drug perturbation
Association: gene-drug perturbation associations by differential expression of gene following drug perturbation
Measurement: gene expression by RNA-seq

Increased expression (3):
RPS28, MYL6, MYL2

Decreased expression (1):
TUBGCP6

Gene set: AA-82-RM29_0.01uM
Dose=0.01uM, Ascomycin, FKBP12 gene modulator;Calcineurin inhibitor targeting FKBP1A, PPP3CB, PPP3CC, PPP3R1, PPP3R2, PPP3CA (Novartis, 5282071)
Link: https://pubchem.ncbi.nlm.nih.gov/compound/5282071
